Organism: Homo sapiens
Source: Harmonizome dataset LINCS L1000 CMAP Signatures of Differentially Expressed Genes for Small Molecules
Set type: small molecule perturbation
Association: gene-small molecule associations by differential expression of gene following small molecule perturbation
Measurement: gene expression by L1000 assay

Increased expression (100):
1060P11.3, ABL1, ACKR3, ADM, ADRB2, AKAP12, ALDH1A3, AMOTL2, AREG, ARL4C, ATF3, BHLHE40, BIRC3, BTG1, BTG2, CASP10, CDKN1A, CEBPB, CEBPD, CHIC2, CLEC2B, COL14A1, COQ8A, CYP1B1, DUSP1,
DUSP5, EGR1, EGR2, EGR3, ETS1, F3, FAS, FBXL12, FOSB, FZD7, G0S2, GADD45A, GADD45B, GATA3, GBP1, GEM, HBEGF, HES1, IER2, IER3, IGFBP5, IL6, INSIG1, IRF1, IRS2,
ISG20, ITM2A, JUN, JUNB, KCTD12, KIF5C, KLF10, KLF2, KLF4, KLF6, KLF9, LDLR, LIF, LMCD1, MAFF, MAL, MCL1, MYC, NFE2L2, NFIL3, NIBAN1, NR3C1, NR4A1, NR4A2, NR4A3,
PEG3, PLAU, PMAIP1, PTGER4, RYBP, SERPINE1, SFRP1, SIK1, SLC31A2, SMAD3, SMAD7, SOX9, TBPL1, TGFBR3, TGIF1, THBS1, TIPARP, TNFAIP3, TSC22D3, TUFT1, TXNIP, ZFP36, ZFP36L2, ZNF331, ZNF586

Decreased expression (54):
PSCA, GULP1, PRKAR2B, CST1, GSTA4, MAGEA6, GPM6B, TYRP1, BCHE, CHST1, PON2, MAGED1, TMEM47, ALOX5AP, OPN3, ERBB2, RPA3, LAPTM4B, EDNRB, MBOAT7, NRIP3, S100P, CDH2, SEL1L3, IGL,
A2M, ITPRID2, GET1, BTBD3, PIR, HEY1, HMG20B, ABCC5, PPP1R3C, NPR3, ASRGL1, SERPINE2, DIO2, FNBP1L, NPTX2, HOXA10, PLPP2, DPY19L1, CEBPA, SRGN, UCP2, PRAME, LTBP1, CYP4B1, MAGEA3,
SLC7A11, IGHM, TCFL5, NETO2

Set: BRD-K99252563_QL-XII-47_MDAMB231_3_h_1.11_um
